# Harringtonine_NCI-H1573

Organism: Homo sapiens
Source: Harmonizome dataset Tahoe Therapeutics Tahoe 100M Perturbation Atlas
Set type: drug perturbation
Association: gene-drug perturbation associations by differential expression of gene following drug perturbation
Measurement: gene expression by RNA-seq

Harringtonine perturbation in NCI-H1573 cell line (Tahoe Therapeutics)

Increased expression (100):
EGR1, CXCL8, GAPDH, MT2A, TMSB10, ASPH, LAMC2, CEACAM6, CAV1, RPS3, EGFR, ACTG1, NFKBIA, CYP24A1, THSD4, SEC61G, HSP90AA1, LAMA4, PKM, OSMR, LDHA, PTPRM, RPL37A, CST3, SEMA3C,
FAT1, FTL, LMO7, PTMA, GPRC5A, ERRFI1, STC1, MYL12A, KRT18, S100A10, PDLIM5, JUN, VCL, IFI6, ENO1, GRAMD1B, ZFP36, CALM1, KLF10, PDE4D, AREG, KRT7, HMGCS1, H1-0, ELL2,
CEACAM5, LOC112694756, SLTM, YWHAZ, EFNA5, ANXA2, IGFBP5, TES, UBC, KDM6B, NFKB1, MYOF, RPS24, CPE, ABL2, SLC38A2, REL, IER2, PHLDB2, B2M, RPL31, RPL12, SRGAP1, EIF4G2, DSCAM,
LOC102724023, PRRC2C, PGK1, BZW1, RPLP1, RPL34, RPL11, CCND1, TPT1, SETX, KRT8, RPL23, ATG12, DENND4A, S100A11, TPI1, SCEL, RPL19, SQSTM1, COXFA4L3, AHNAK, HNRNPA2B1, DOCK5, HSP90AB1, RPS8

Decreased expression (100):
ERO1A FAM13A NDRG1 SEC31A P4HA1 P4HB KCNMA1 FHIP1A TMEM165 SRP54 PDE8A KCMF1 SMAD3 MON2 ARRDC3 FNIP1 GRB10 SUCO FTH1 KDM5B SEC24A RNMT PDIA3 ESYT2 DDX17
SEC24D NGLY1 TTC3 GOLGA4 GBE1 PTEN HOOK2 GFPT1 DNAJC3 GOLGB1 COPA ARF4 RBPJ ZNF638 VOPP1 HELZ SPIRE1 PTPRJ KLHL24 TPD52 AFF1 SLCO4A1 PDXDC1 CCNY KDM2A
UBA6 PHLDA1 TXNDC11 MLF1 BIRC6 RICTOR RAB1A KDM4C USP3 YEATS2 ACBD3 SEMA4B PDPK1 GK KANSL1 RIC1 WASF2 HBP1 UBE4B ADAM17 MMAB SREBF2 ATOSA CNNM2 BAZ2A
SEPTIN2 CAMTA1 HILPDA TMF1 OGA KMT2E EIF2AK3 MINDY2 EPB41 GLS2 GORASP2 VEGFA PER2 TFG ANXA5 ZNF292 TANC2 ESRP1 KDM6A ZNF207 EYA2 STT3A LMAN1 MARK3 ASCC3
